# decitabine homo sapiens gpl96 gse19610 chdir

Organism: Homo sapiens
Source: Enrichr library Drug Perturbations from GEO 2014
Set type: genes differentially expressed after treatment with a drug or compound
Resource: http://www.ncbi.nlm.nih.gov/geo/

Up-regulated or higher (56):
- CXCL1 (C-X-C motif chemokine ligand 1)
- GPX3 (glutathione peroxidase 3)
- CD1C (CD1c molecule)
- AKAP13 (A-kinase anchoring protein 13)
- SRPX (sushi repeat containing protein X-linked)
- LTB (lymphotoxin beta)
- H2AC19 (H2A clustered histone 19)
- SLC7A11 (solute carrier family 7 member 11)
- TREM2 (triggering receptor expressed on myeloid cells 2)
- CD84 (CD84 molecule)
- IGLC7 (immunoglobulin lambda constant 7)
- IGL (immunoglobulin lambda locus)
- APOE (apolipoprotein E)
- TRBC1 (T cell receptor beta constant 1)
- PLA2G7 (phospholipase A2 group VII)
- ENTPD1 (ectonucleoside triphosphate diphosphohydrolase 1)
- CCL20 (C-C motif chemokine ligand 20)
- IGKC (immunoglobulin kappa constant)
- SDC2 (syndecan 2)
- CCL18 (C-C motif chemokine ligand 18)
- TACSTD2 (tumor associated calcium signal transducer 2)
- APOC1 (apolipoprotein C1)
- SLC15A3 (solute carrier family 15 member 3)
- PRSS23 (serine protease 23)
- LOC100126583
- NR4A3 (nuclear receptor subfamily 4 group A member 3)
- CYAT1 (immunoglobulin lambda light chain-like)
- ACP5 (acid phosphatase 5, tartrate resistant)
- SLAMF8 (SLAM family member 8)
- PI4K2A (phosphatidylinositol 4-kinase type 2 alpha)
- ARPC1A (actin related protein 2/3 complex subunit 1A)
- CD1E (CD1e molecule)
- SLC7A8 (solute carrier family 7 member 8)
- GZMA (granzyme A)
- P2RY14 (purinergic receptor P2Y14)
- HEPH (hephaestin)
- CCR7 (C-C motif chemokine receptor 7)
- THRC
- CCL22 (C-C motif chemokine ligand 22)
- NUAK1 (NUAK family kinase 1)
- PDLIM5 (PDZ and LIM domain 5)
- IGLJ3 (immunoglobulin lambda joining 3)
- RGS1 (regulator of G protein signaling 1)
- IGK (immunoglobulin kappa locus)
- COL6A3 (collagen type VI alpha 3 chain)
- C1QB (complement C1q B chain)
- ATF3 (activating transcription factor 3)
- GPR171 (G protein-coupled receptor 171)
- COLEC12 (collectin subfamily member 12)
- HK3 (hexokinase 3)
- PPFIBP1 (PPFIB scaffold protein 1)
- MMP12 (matrix metallopeptidase 12)
- COL6A1 (collagen type VI alpha 1 chain)
- G0S2 (G0/G1 switch 2)
- DDX17 (DEAD-box helicase 17)
- NQO1 (NAD(P)H quinone dehydrogenase 1)

Down-regulated or lower (112):
- CLEC11A (C-type lectin domain containing 11A)
- GALNT14 (polypeptide N-acetylgalactosaminyltransferase 14)
- S100A8 (S100 calcium binding protein A8)
- TIMM8A (translocase of inner mitochondrial membrane 8A)
- SPDL1 (spindle apparatus coiled-coil protein 1)
- KIF11 (kinesin family member 11)
- LYST (lysosomal trafficking regulator)
- HAL (histidine ammonia-lyase)
- ECT2 (epithelial cell transforming 2)
- CLC (Charcot-Leyden crystal galectin)
- DIAPH2 (diaphanous related formin 2)
- E2F8 (E2F transcription factor 8)
- MYL4 (myosin light chain 4)
- FEN1 (flap structure-specific endonuclease 1)
- HEG1 (heart development protein with EGF like domains 1)
- NUP37 (nucleoporin 37)
- MKI67 (marker of proliferation Ki-67)
- CCR2 (C-C motif chemokine receptor 2)
- HBG2 (hemoglobin subunit gamma 2)
- KIF15 (kinesin family member 15)
- ACTL6A (actin like 6A)
- HBE1 (hemoglobin subunit epsilon 1)
- TFR2 (transferrin receptor 2)
- DUT (deoxyuridine triphosphatase)
- NLRP3 (NLR family pyrin domain containing 3)
- SLC39A8 (solute carrier family 39 member 8)
- TDO2 (tryptophan 2,3-dioxygenase)
- TRIP13 (thyroid hormone receptor interactor 13)
- SPATA2 (spermatogenesis associated 2)
- LARP4B (La ribonucleoprotein 4B)
- BEX1 (brain expressed X-linked 1)
- RAD51AP1 (RAD51 associated protein 1)
- PDE6D (phosphodiesterase 6D)
- TRIM65 (tripartite motif containing 65)
- ARAP2 (ArfGAP with RhoGAP domain, ankyrin repeat and PH domain 2)
- DLGAP5 (DLG associated protein 5)
- S100A9 (S100 calcium binding protein A9)
- PHACTR4 (phosphatase and actin regulator 4)
- MYC (MYC proto-oncogene, bHLH transcription factor)
- KBTBD11 (kelch repeat and BTB domain containing 11)
- SLC22A4 (solute carrier family 22 member 4)
- RRM1 (ribonucleotide reductase catalytic subunit M1)
- CCL2 (C-C motif chemokine ligand 2)
- MMP1 (matrix metallopeptidase 1)
- CEACAM8 (CEA cell adhesion molecule 8)
- ANP32E (acidic nuclear phosphoprotein 32 family member E)
- HGF (hepatocyte growth factor)
- FUT4 (fucosyltransferase 4)
- PRTN3 (proteinase 3)
- CEP55 (centrosomal protein 55)
- FN1 (fibronectin 1)
- MRPL48 (mitochondrial ribosomal protein L48)
- CDKN3 (cyclin dependent kinase inhibitor 3)
- BLM (BLM RecQ like helicase)
- CDC7 (cell division cycle 7)
- ANKRD28 (ankyrin repeat domain 28)
- TPGS2 (tubulin polyglutamylase complex subunit 2)
- CDC42EP3 (CDC42 effector protein 3)
- PLCXD1 (phosphatidylinositol specific phospholipase C X domain containing 1)
- HOMER3 (homer scaffold protein 3)
- EAF2 (ELL associated factor 2)
- WWOX (WW domain containing oxidoreductase)
- NUP210 (nucleoporin 210)
- ELANE (elastase, neutrophil expressed)
- VCAN (versican)
- PLK4 (polo like kinase 4)
- PLAC8 (placenta associated 8)
- RNASE3 (ribonuclease A family member 3)
- TIA1 (TIA1 cytotoxic granule associated RNA binding protein)
- BLMH (bleomycin hydrolase)
- RNASE2 (ribonuclease A family member 2)
- POLQ (DNA polymerase theta)
- ECI2 (enoyl-CoA delta isomerase 2)
- WRAP53 (WD repeat containing antisense to TP53)
- CHST10 (carbohydrate sulfotransferase 10)
- SLCO4C1 (solute carrier organic anion transporter family member 4C1)
- GEMIN4 (gem nuclear organelle associated protein 4)
- PUS7 (pseudouridine synthase 7)
- CTSG (cathepsin G)
- MCM10 (minichromosome maintenance 10 replication initiation factor)
- ITGA6 (integrin subunit alpha 6)
- TPSAB1 (tryptase alpha/beta 1)
- ADRB2 (adrenoceptor beta 2)
- HPGD (15-hydroxyprostaglandin dehydrogenase)
- GM4787
- HMGA1 (high mobility group AT-hook 1)
- F13A1 (coagulation factor XIII A chain)
- EFHC1 (EF-hand domain containing 1)
- NAP1L1 (nucleosome assembly protein 1 like 1)
- LILRA3 (leukocyte immunoglobulin like receptor A3)
- HADH (hydroxyacyl-CoA dehydrogenase)
- GMDS (GDP-mannose 4,6-dehydratase)
- HEY1 (hes related family bHLH transcription factor with YRPW motif 1)
- LCORL (ligand dependent nuclear receptor corepressor like)
- AZU1 (azurocidin 1)
- ZSCAN16 (zinc finger and SCAN domain containing 16)
- TREM1 (triggering receptor expressed on myeloid cells 1)
- MPO (myeloperoxidase)
- MRPS2 (mitochondrial ribosomal protein S2)
- TPSB2 (tryptase beta 2)
- KLF4 (KLF transcription factor 4)
- DDAH1 (dimethylarginine dimethylaminohydrolase 1)
- RELN (reelin)
- SEMA4A (semaphorin 4A)
- S100A12 (S100 calcium binding protein A12)
- TWNK (twinkle mtDNA helicase)
- MIS18A (MIS18 kinetochore protein A)
- EZH2 (enhancer of zeste 2 polycomb repressive complex 2 subunit)
- PRG2 (proteoglycan 2, pro eosinophil major basic protein)
- AOAH (acyloxyacyl hydrolase)
- NAV3 (neuron navigator 3)
- ELOVL6 (ELOVL fatty acid elongase 6)

Study: GSE19610
